Gene set: FPGS
Species: Homo sapiens
Database: Harmonizome dataset LINCS L1000 CMAP CRISPR Knockout Consensus Signatures
Description: folylpolyglutamate synthase. This gene encodes the folylpolyglutamate synthetase enzyme. This enzyme has a central role in establishing and maintaining both cytosolic and mitochondrial folylpolyglutamate concentrations and, therefore, is essential for folate homeostasis and the survival of proliferating cells. This enzyme catalyzes the ATP-dependent addition of glutamate moieties to folate and folate derivatives. Alternative splicing results in transcript variants encoding different isoforms. [provided by RefSeq, Jan 2014] (NCBI Entrez Gene Database, 2356)
Link: https://ncbi.nlm.nih.gov/gene/2356
Set type: gene perturbation
Association: gene-gene associations by differential expression of gene A following perturbation of gene B
Measurement: gene expression by L1000 assay

Increased expression (250):
IGFBP5, CAMK2N1, TSPAN7, EMX2, SPARCL1, AK4, PEG3, SELENOP, SNAP25, CLCA1, RNASET2, SLC26A3, CXADR, SATB2, DLK1, GPM6A, FABP1, CXCL14, NRN1, SDC2, TFF3, CHGB, CXCL3, FCGBP, TMEM100,
SPTSSA, FABP7, MAP2K6, AQP4, CLCA4, DCXR, KRT20, CCDC47, SPARC, PCNA, CCNA2, GJA1, SERPINA1, DIRAS3, FAR2, MRTFB, LEFTY1, IMPDH2, SORL1, PCP4, HSD11B2, ITM2A, AFP, IMPA2, FZD5,
VSNL1, HS2ST1, CGRRF1, NUCKS1, LMNB1, RAB25, CFD, SRPX, PCSK1, OLFM1, PRKCB, PTGER2, RNASE6, NRGN, SLC39A8, SKIC8, NDP, TMPRSS2, BNIP3L, RUBCNL, PID1, LTA4H, CDC42, PITX3, H2AC25,
ARHGAP6, DEFA5, FABP5, NEBL, PLPBP, EDN3, DLST, HOPX, CRYBG1, PSIP1, GLTP, GUCY2C, NFATC3, CDHR1, CA4, RAD23B, LMO3, PIP5K1B, AKR1B10, SCAMP1, CRYM, GDI2, SCNN1A, EPHB2, AKR7A2,
CSRP3, UBR7, DKK3, TFF1, RFC5, GNAQ, DPYD, ACTA2, CHEK2, EPAS1, S100A7, SLC16A1, PBX1, CASP2, ACSF2, ALDH6A1, ASRGL1, CCND2, CDH1, FOXG1, GRB7, CCNB1, ARRB2, SFRP1, PCCA,
ASH2L, TTC19, EIF2S3, DHRS11, BIRC5, CCK, CORO1A, MAOA, ESD, PKIG, NETO2, FGFR3, POLE2, NUDT11, CHKB, SOSTDC1, ACP6, IL10RB, CDKN3, COL6A3, PEX2, PI3, ALDH1A2, DEFB1, CCNB2,
TMEM38B, TUBA1A, SPA17, NUP37, MUC16, ZFP36L2, STOM, IGF2BP3, CLDN8, AKR1C3, RGS10, WIF1, SFTPA2, NAAA, ZG16, DDHD2, PCLO, PADI2, REG3A, AMD1, NOVA1, SPINK5, S100A14, ACTG2, RPS5,
CTNNB1, NUDT21, DEFA6, BAMBI, ITGAE, CCNF, UQCRC2, MID1, LRRC19, TYRP1, IFT52, SERINC5, CUL4B, ECI2, ANXA6, EDNRB, EIF4B, CNR1, FKBP5, AZIN1, RNF167, MMP12, SPON1, L1TD1, AHNAK,
NTRK2, PRKACB, ARHGEF6, GINS1, GRIA1, ARHGEF3, THYN1, HLTF, RFC2, NR2F1, ARPC5, RMND1, ANG, TRIP13, ALDH5A1, CACNB2, CDCA4, HEPH, CHRDL1, TOX3, TFPI, COPS7A, RPL14, GNS, INSIG1,
SLC22A4, GAPDH, LSM2, MEP1A, GLUL, PCYOX1L, SST, TNC, SULT1B1, ATP5MC2, GLT8D1, GLOD4, B4GALT6, DIO2, PTDSS1, CEACAM5, TMT1A, PRPS2, SRSF6, DLGAP5, PLIN3, ERH, UBE2N, CRYL1, MS4A12

Decreased expression (250):
HSPA1A, COL11A1, PLAAT3, FPGS, CHAC1, CFB, BAG3, LTF, AZGP1, JMJD6, CHI3L1, DYNLL1, HSPB8, AMOTL2, HSPA6, KLF2, RTN2, ASPN, SNAI2, FIS1, ANKRD11, EGR1, SUPV3L1, VCAM1, ODC1,
MIR22HG, ELN, BGN, AK1, NIBAN1, ASS1, LUM, NFE2L1, SULF1, MYO6, DOCK9, MMP9, SLC2A6, CAVIN3, AKAP8L, SMAD7, RGS1, DNAJA3, CD8A, SULT1C2, KRT14, ATF3, PLXND1, NGFR, ZNF395,
DDIT3, TIMP3, TCN1, INHBA, LGALS3BP, CYP1B1, CPB1, OBSL1, SLC20A1, LRRC15, PXDC1, GADD45A, CEL, CFH, S100A11, COL16A1, DCN, COMP, PLXNB2, ADIPOQ, ABCA2, FADS3, SFRP4, MIA, DNAJB2,
ISLR, OSBPL10, PXDN, TJAP1, ANO1, PKD1P1, S100P, STIP1, CRISP3, PGGHG, COL9A2, ANXA10, TES, ITGAM, ACTN4, PLXNA1, PIEZO2, HMOX1, OLFML2A, TIMP1, USP47, ITGBL1, S100A8, ANXA3, PTP4A3,
BHMT2, IGF1R, COL10A1, ORM1, MMP1, TCIRG1, NR4A2, CDK9, DDR2, NOTCH1, ABCC10, SLC22A1, RASGRP3, ZBTB20, FCGR3B, CXCL11, CNPY3, ANPEP, TBCC, FABP4, ITGAV, SLC29A1, RBPMS, CALCA, ADIRF,
PLIN1, BIK, PERP, SKIC2, NPIPA1, MYC, ZFAND5, SPATA20, EGFL6, STK26, PPP1R15A, CHORDC1, RABEP2, CX3CR1, TACSTD2, BRD4, MAP7D1, CCN2, CXCL10, NCDN, DMTF1, DYSF, TARP, FZD2, HSPA5,
CDKN1A, MYO1B, MEIS2, GTPBP2, CRYAB, SLC19A2, GZMA, VNN1, GSTP1, HTR2B, CLIC3, SLC75A1, ABHD4, CDH11, VGLL4, TMEM131L, HMGN3, GAB2, TYMP, AOPEP, SLC17A9, GATA6, EML3, DSP, COL9A3,
TIMP2, ECM1, CARD10, RHOD, GZMH, SCRG1, MET, ADAM8, LIMCH1, KLRK1, CMAHP, IL17B, CD58, KEAP1, CITED2, GPR137B, YIPF3, G0S2, CST7, INPP1, NPY1R, HSPG2, ANAPC2, AKAP9, SLIT2,
COX17, IPO13, MBNL2, HTATIP2, PAGE1, CAVIN1, PKD2, ATP13A1, PHLDA3, KPNB1, MFAP3L, FAM193A, MGRN1, UCP2, NACC2, SPON2, MTRR, MSMB, ITSN2, SOX11, RUNX3, MAPKBP1, RNF19B, DDX21, MLLT11,
PLK2, ARHGEF7, OLFML2B, SPTAN1, YARS1, GDI1, CSRP1, RGS2, ZNF532, ABL1, INPPL1, H2BC12, TFF2, MICALL2, CEBPB, MICAL2, CTSK, DCHS1, ISYNA1, PCDH17, TNK2, KRT17, KLF13, PHLDA2, PDLIM1
